NFXL1 KD HUMAN GSE23674 CREEDSID GENE 2439 UP
Homo sapiens, ChEA3 benchmark signatures

Content: genes that go up after a single transcription factor is knocked out, knocked down or overexpressed (GEO study)

Genes (265):
NR2F2, TMSB4X, OAT, MRPL33, CCND1, ETF1, COX7A2L, ARPP19, SRPRB, HMGA2, FSCN1, BLCAP, COX4I1, PWP1, HBE1, CCT5, MRPL42, RAB1A, NSF, RHOB, PPA1, SDCBP, KPNA2, ATP6V0E1, EIF3I,
EIF3E, IFITM2, ANXA11, RTN4, LRRC59, ANXA2P2, RPL26L1, RAC1, PERP, ZNF706, MBNL1, ATP6V0B, UQCRFS1, UBC, PFKFB3, EPS8, ARF1, SERPINE2, RARS1, CALM2, S100A10, THAP12, VAMP3, CAPN2, FKBP1A,
ISOC1, JPT1, FAT1, CAV1, CYP24A1, HIF1A, ABCE1, SERBP1, CDKN1A, UBE2NL, PSMC2, NT5E, ALDH1A3, ACTB, H2BC6, PSMB7, U2AF1, CCT8, MSMO1, TUBB3, KITLG, TUBB4B, HOXB7, DDX47, NRAS,
PITPNB, REXO2, ABLIM1, ITGA6, ACTN4, TMSB10, SMURF2, ANXA1, RPSA, MRPL3, PRDX1, NMD3, PSMB6, CA2, IMPA1, PHB2, KIF4A, LAMTOR5, ATP5PB, LIMA1, CKB, ADRM1, FXYD5, DRG1, UBE2N,
SERPINB5, F3, METAP2, SNX2, REEP5, MAK16, ITPRID2, EMC8, PSMC1, NCOA4, RLIM, OAZ1, S100A11, TSLIG3A, NDUFAB1, TSN, MIR21, COPS2, TPX2, SAMM50, CAPZA1, DSTN, RPS24, DDAH1, MRPL15,
NUP58, SFXN1, YBX3, DLEU2, TUBB, NDUFC2, LGALS3, VIPR2, NACA, AKR1B1, TUBA1C, FBL, TXNL1, UTP6, HYOU1, MKNK2, MLPH, RPS15, G3BP2, ATOX1, DUSP6, WDR1, SLC25A3, RPL24, PPP1CC,
DDX3X, TMX2, RAN, PSMD6, RPS7, MTHFD2, H2BC12, HSPA8, BZW2, CCT2, DDX1, OLA1, EZR, TRIB1, VDAC2, KRT8, NPM1, MYC, HARS1, PNP, DDX24, DNAJA1, PRKACB, EIF3B, PABPC4,
RPL39, NECTIN3, CACNG5, SRP54, CD44, GOT1, ELOC, IGF2BP3, PPIA, CAPRIN1, SFN, RPS27L, ILK, MAPK6, ATP5F1A, SNRPA1, IER3, CNN3, IFITM3, ISG15, PDCD10, QARS, KRT18, IMPDH1, PFN2,
NOLC1, EEF1A2, SHCBP1, H2BC12L, GABARAPL2, NOL11, PFKP, CCNC, HSPA5, GALNT7, VAPA, PLK2, EIF3H, ANXA3, TMBIM6, DDX21, PBK, PSMA6, ISCU, COX6C, MAP1LC3B, RPS6KB1, EEF1G, EMC7, MCFD2,
MAPK1, CAP1, CASP7, SNU13, LAPTM4A, HMGB1, EEF1A1, AKAP12, RPL34, GPRC5A, PABPC1, TPT1, PTTG1IP, PPAT, ACTR3, SNRPB, PLIN3, PSMA1, HOXA9, RAC2, PPP2CA, LDHA, LGALS1, ANXA2, SOX9,
FXR1, TUBB6, PPIF, ATP1A1, RPL11, DPY30, NDUFAF4, B2M, PSMD2, RPS3, RPS15A, PLEKHB2, PPP2R2A, PPP2CB, PSMD8
